Gene list: Consequences Splice Myelodysplastic Syndromes GSE128429 4
Species: Homo sapiens
Database: Enrichr library RNAseq Automatic GEO Signatures Human
Study: GSE128429
Set type: genes differentially expressed between conditions of a GEO RNA-seq study

Up-regulated or higher (250):
AAAS, AARS1, ABC7-42391500H16.4, ABCB10P4, ABCG2, AC006116.13, ACSBG1, ACSS1, ADD2, AGO2, AHSP, AIDA, AKAP19, AKR1C3, ALAD, ANKH, ANKRD18B, ANKRD36BP2, AP2B1, APEH, APOL4, AQP3, ARG2, ARHGEF37, ART4,
ARVCF, ASF1A, ASNS, ATG4A, ATP7B, AURKA, B3GALNT1, BACE2, BEST3, BLVRB, BMP2K, BRME1, BTNL10P, C16orf95, C1orf198, C5orf63, C9orf40, CA1, CA2, CA8, CAPRIN2, CCDC68, CCNB1, CCNF, CDC20,
CDC42BPA, CDKN3, CENPF, CENPM, CKAP5, CKS2, CLCN3, CLCN4, CMAS, CRB1, CTNNA1, CTTN, CYB5A, DCAF11, DEPDC1, DHFRP1, DHRS11, DLGAP5, DPF3, DUSP21, ECI2, EIF2B3, ENDOD1, EPB42, EPRS1,
ERFE, ERMAP, ERVMER34-1, FAHD1, FAM149B1, FKBPL, FN3K, FRMD4A, FTLP14, FUT1, GATA1, GCLC, GCLM, GDF15, GFI1B, GFUS, GINS2, GOLGA2P7, GOT1, GRAP2, GTPBP2, GYPE, HACD3, HAGH, HBQ1,
HDDC3, HEMK2, HES6, HIGD1A, HINT2, HK1, HLTF, HNRNPAB, HTRA2, IARS1, ICAM4, IGF2BP2, IMMP1L, KBTBD12, KCNH2, KIF26A, KIF4A, KIFAP3, KLF1, KNSTRN, KREMEN1, LANCL3, LRP11, LRRN2, MAL,
MAPDA, MCM10, MFHAS1, MFSD2B, MGAT3, MICAL3, MRPS9, MYH10, MYO18B, MYO1D, NCEH1, NCS1, NEK2, NSD2, OAT, OTUD7B, OVOS2P, PBK, PCCB, PCK2, PDXP, PDZD11, PFKM, PGF, PIK3R2,
PIP5K1B, PIR, PKDCC, PLEK2, PLSCR4, PLXNA1, POLL, PPOX, PRDX2, PRKAR1B, PRR5, PRXL2B, PTK2, PTPN4, PYCR1, QSOX2, RAB3IL1, RAB6B, RCCD1, RECQL4, RFESD, RFPL2, RHAG, RHBDD1, RHCE,
RMND5B, RNF123, RNF5, RP11-12A20.7, RP11-423H2.1, RP11-62H7.2, RUMY2, SAMD1, SARS1, SEC14L4, SH3GLB2, SH3TC2, SHISA7, SKA3, SLC11A2, SLC14A1, SLC22A16, SLC29A1, SLC37A4, SLC43A1, SLC6A19, SLC6A9, SLC7A1, SLFN14, SLX1B,
SMC2, SMIM5, SNX22, SNX8, SOD1, SPATA33, SPATA9, SPMAP2L, SPTB, SRRM5, SSBP3, STK11, STRIP2, STX2, STYK1, SUGP1, SYTL4, TAL1, TANGO2, TCF3, TFDP1, TFR2, TFRC, TGM2, THOC3,
TMC5, TMEM86B, TOP6BL, TPM1, TPX2, TRAK2, TRIM10, TSPAN13, TSPAN5, TSPO2, TTC39A, UBE2T, UROD, UROS, VBP1, VTCN1, WDHD1, WDR4, WDR76, WNK1, YIPF6, YPEL4, ZFPM1, ZFYVE21, ZWINT

Down-regulated or lower (250):
ADAMTSL4, ADGRE5, ADPGK, AGO1, AGPAT2, ALDH2, ALDOA, ANXA1, AOAH, AP1S2, APOL6, APPL1, ARMC5, ATP6AP1, ATP8A1, AZU1, B2M, B9D2, BATF, BHLHE40, BRI3, C16orf54, CACNA2D3, CASP4, CBFB,
CCDC88A, CCNY, CD300LF, CD63, CEBPA, CELF2, CERK, CERS6, CGAS, CHRNB1, CHSY1, CILP2, CIMAP1B, CITED4, CLEC7A, CLIC1, CLMN, CMTM3, COTL1, CPM, CREB3L2, CRTAP, CSF2RB, CSK, CST7,
CSTA, CTNNBIP1, DAPP1, DEF6, DEFA4, DEFA8P, DENND5A, DNAJC3, DRAM1, DSE, EDEM1, ELANE, ELK3, ELMO1, EMC10, EMILIN2, EML3, EPHB3, EREG, ETV6, EVA1B, EVI2B, FAM78A, FBLN5, FBP1,
FBXL14, FCGR1A, FHL3, FLVCR2, FNDC3B, FXYD5, GAS7, GIT2, GM2A, GPBAR1, GPI, GPR107, GRAMD1B, GSTP1, HEBP2, HEXA, HEXB, HIVEP3, HLA-A, HOMER3, HRH2, HSD17B11, IDUA, IFI30, IGFBP7,
IL10RB, IL17RA, ITGA5, ITGA7, KCNAB2, KCTD12, KLHL36, LAPTM5, LDLR, LIMD2, LMO4, LPCAT2, LRCH1, LRRC25, LRRFIP1, LYN, LYZ, MAN2B1, MANBA, MAP1S, MAPKAPK3, MPO, MT1F, MTM1, MYO10,
MYO1G, NCKAP1L, NHERF1, NLRP3, NPC2, NRG1, NRM, NXPE3, ORAI1, OTULINL, P2RX4, P2RY2, PALM2AKAP2, PARP8, PATZ1, PCBP3, PCSK5, PDP1, PECAM1, PHF11, PIGT, PKN1, PLAGL1, PLEKHA2, PLEKHO1,
PLIN3, PLXNB2, POGK, PRKCE, PRKD3, PRRG4, PRXL2C, PSAP, PSMB8, PTAFR, PTGER2, PTPN12, PTPRU, PXK, QSOX1, RAB32, RAB33B, RAB37, RAB3D, RBMS2, RCAN3, REPS1, RFX8, RHOU, RILPL2,
RIN1, RIN2, RNASE2, RNASET2, RP11-12A2.1, RP2, RPH3A, RUNX1, RUNX2, RUSC2, S100A10, SAT2, SCARB2, SCG2, SERPINB1, SERPINB8, SGPL1, SH3BP2, SIRPA, SLC25A29, SLC25A32, SLC31A2, SLC35F6, SLC39A6, SLC75A1,
SLCO3A1, SLITRK4, SMARCD3, SMURF2, SNX21, SNX30, SPARC, SPIRE1, SRGN, SSH1, ST14, ST3GAL4, ST8SIA4, STING1, STX11, SV2A, TBC1D1, TBC1D2, TCEAL3, TCIRG1, TDRD7, TIMP2, TK2, TLR2, TMEM123,
TMEM65, TMEM87A, TMSB10, TMSB4X, TNFAIP2, TOR4A, TRAM1, TRIM25, TRIM36, TRIM38, TTC39C, TTLL3, UBA7, UBE2D1, UBE2J1, UBXN11, ULK4P1, UNC93B1, VIM, VSIR, VSTM1, XBP1, ZNF804A, ZSWIM4, ZYX
